BA-53-FM66_1uM
Homo sapiens, Harmonizome dataset NIBR DRUG-seq U2OS MoA Box Gene Expression Profiles

Dose=1uM, N-({(3s,4s)-4-[(Benzylsulfonyl)amino]pyrrolidin-3-Yl}methyl)-4-Methoxy-3-(3-Methoxypropoxy)-N-(Propan-2-Yl)benzamide, REN inhibitor targeting REN (Novartis, 59272004)

Link: https://pubchem.ncbi.nlm.nih.gov/compound/59272004
Set type: drug perturbation
Association: gene-drug perturbation associations by differential expression of gene following drug perturbation
Measurement: gene expression by RNA-seq

Increased expression (524):
TAGLN, MT2A, ATP6V0B, KRT17, SDC4, HRNR, CSRP1, TIMP1, UPP1, SPHK1, TGM2, SMAGP, PDLIM4, CDC20, PLAUR, RANGAP1, SSR3, PHLDA2, LINC02762, CCL3, MT1E, EIF6, HMGA1, CD63, SLC52A2,
RHOC, MAFF, HGS, KRT34, INSL4, RPS19BP1, ARPC4-TTLL3, MRPS34, TSPO, SPNS1, TM4SF1, PSMD2, KIFC3, PLEC, ZYX, RNF145, MYL9, PFN1, YIF1A, C11orf24, TOMM40, EXTL3, TIMM13, CIB1, CLMB,
IMP4, MAPKAPK2, ADRM1, TMEM147, RHOF, DVL1, SLC3A2, HSPA8, ARFGAP1, AUP1, ETV4, IRAK1, OCIAD2, WDR1, EIF4EBP1, FOSL1, KRT18, FXYD5, PFDN2, PCSK7, EFHD2, IL11, ZNF593, KISS1, SYNGR2,
QSOX1, PYCR1, ZNHIT1, WDR74, CHPF, ESM1, CLIC1, GUK1, PXDN, KRTAP2-3, UBTD1, MAP7D1, CD81, NME1, MAP2K3, MAPKAPK3, PTPRF, EPHA2, TXNL4A, COTL1, ILK, MFSD2B, SERF2, SCYL1, SNRPB,
CIAO2B, UBE2S, PLOD3, MDH2, FGF1, TPD52L2, RRP12, TRPM2, SEMA7A, GSTP1, SYTL3, AVPI1, NLRP3, IPO4, DUS1L, LTBR, GSTO1, IFRD2, ATAD3B, RNF181, MBOAT7, OSBP2, ATG101, SCAMP3, SEC61A1,
VGF, RPS2, PPP1R15A, MTCH1, TMED3, ITPA, MLF2, MYL12B, ARC, TMEM208, POTEF, CD44, GIT1, UBALD2, GPSM1, SLC66A2, TACC1, PPY, PRELID1, MFSD12, SLC25A21, PHC2, UCK2, CD59, PSMB3,
NFKBIB, UBA52, RELB, AHSA1, SH3BGRL3, ITM2C, AURKAIP1, EMILIN2, SRMS, TMBIM1, LRRC59, FN1, DDX49, MRPL4, CTPS1, AMPD2, ARPC1B, EMP3, BIRC5, SPOCD1, TROAP, IMPDH2, RRP7A, TMEM158, ALG3,
TMBIM6, YKT6, WDR46, MYDGF, PSMD3, GRAMD1B, UBB, SLC7A5, CCNB1, CDC42EP1, ZNF598, SLC27A4, RPUSD1, NUDC, PTTG1, MRPS2, NHP2, SLC1A5, EXOSC4, SSR4, TPM2, SERTAD1, NOP16, CAVIN1, CLTB,
IL24, BAK1, USP36, MT1H, KCNN4, GALE, ITGB5, TAGLN2, TOMM34, LETM2, PTGES3L-AARSD1, SLAMF9, CSNK1E, PPP1R14B, ALPL, CTTN, EEF1AKMT4, RPL29, PPIF, KLF16, PLAU, FOXD1, CMTM3, GPR176, ERCC1,
ACTG2, DAPK3, KRT15, TAPBP, NDUFV1, NPM3, TRAF1, DMBT1, SSR2, CUEDC1, ENTPD6, EIF5AL1, LAMTOR1, TRIB3, DDA1, TNFAIP1, C8orf33, HLA-E, DESI2, NCLN, SYP, MGLL, GRK6, MAF1, GADD45GIP1,
DHX37, FAU, KCNMA1, LRRC8A, SLC25A39, MT1X, NANS, SH2D5, DLGAP4, SAA2, SNAPC2, TRAF4, NOC2L, RRP9, ITGA5, URM1, GATAD2A, TNIP1, SLC35C1, PSMB7, ATAD3A, TSSC4, KIF2C, GAS2L1, WWC1,
EMC6, SIRT2, DUSP12, SH3GL1, COPE, CCDC86, CSNK1D, BCAP31, TOX4, BCL2L1, IL18, SLC19A1, BOP1, HMOX2, AEN, CD320, TMEM171, NXF1, RNF126, TMEM201, RFTN1, POLR3H, FARSA, CDK2AP2, UBE2L3,
FSTL3, MEAK7, PLPP2, LMF2, NELFB, GPATCH4, ATF4, PLIN3, CLPP, HPCAL1, EMD, TPST1, MOGS, PES1, PPP1R18, EHD4, STK40, PPM1F, P4HB, PUF60, B4GALT2, DDX41, PDRG1, CYSTM1, MCRIP1,
LMNA, CSRNP1, MGAT4B, PLEKHB2, FRMD6, RHOG, NPDC1, ID3, CSNK2B, ELOVL1, TTLL12, B4GALT3, STX1A, OVGP1, FKBP4, DPP9, SERPINB8, MFGE8, TRAPPC3, ABHD17A, EVA1A, RPS15, TMEM109, PSMG4, SURF4,
NOP2, DERL1, MRTO4, ARMC6, RELT, PLK1, MICALL1, CXCL3, MYL2, INF2, UBIAD1, NOP10, RACK1, CDC34, TIMM50, ZNRD2, KCNG1, PIM3, BAG6, SMTN, MPST, RAB35, JMJD6, MLXIP, ACTG1,
SACK1G, ZDHHC8, ASL, YRDC, RAC2, COX6A1, NSUN5, RAB11FIP5, CLPTM1, MAD2L2, TMSB10, CDH4, PTDSS1, NCS1, FASN, MMP9, IGFBP1, EIF3C, MZT2B, RANBP1, RUVBL2, TPCN1, PIMREG, BUD23, CHMP2A,
ZNFX1, RAP1GAP2, HSP90AB1, LIMK2, PTRH1, NIBAN2, HBEGF, CD274, SHC1, CORO7-PAM16, RALY, CLK3, VPS28, TAF10, LY6K, TMEM132A, AMHR2, CORO2B, PUS1, PIEZO1, RNASE1, PRMT1, NEDD4L, KXD1, THAP4,
PTPN7, NNMT, EHD1, IMPDH1, MRPS25, CCNI, NDUFB9, ITGA3, TNFRSF12A, COMMD5, RBM42, OLIG2, POP7, FLNC, MVD, SELENOM, MAGI1, MICAL2, PISD, NAA10, CXXC1, SLC39A13, TBCB, ANOS1, LIMD2,
SSNA1, PVR, CYB5R3, YDJC, SCO2, DRC4, PPP6R1, FLNB, RPSA, SMOX, PGP, DPH2, RRBP1, NFKBIE, MED10, LY6E, RCC1L, EIF2B3, MPG, LAMA1, POLR2F, ARHGAP22, TMEM258, DDX39A, CENPT,
PGAM5, ELOF1, GRINA, CLSTN1, CDC37, LAMB3, CD151, PHB2, HSD17B10, TANK, CTU1, LSM10, TYRO3, NR4A1, FGF5, MON1A, DCBLD2, SIRPA, TRAP1, PLEKHG5, POLL, ISG20, GRWD1, RHBDF2, ZDHHC18,
DDX56, BATF3, PLOD1, BRD2, GDI1, GLIPR1, TADA3, ARPC5L, COX6B1, GPR3, EIF1, RNF31, SHISA5, DUSP3, BCS1L, IL2RB, KDELR2, CAPZB, RAPGEF1, TRAPPC4, RRP1B, MAP2K7, TRMU, RPL37A

Decreased expression (305):
TUBB EDN2 DHRS2 CLPTM1L LOXL4 BMP4 CPA4 GADD45B MAGED1 PCLAF TUBB4B GINS2 TUBA1B TPM1 RRM2 TRIM16 TYMS SOX4 PCLO CXCL14 MINDY4 MCM6 ID1 PLCXD1 ANXA8L1
PDLIM1 TUBA3C BEX3 TUBB2B HSPA1A FOXS1 UCP2 DDB2 HAPLN1 COL1A1 TMEM37 ZKSCAN2 MCM3 PRAME STMN1 TPT1 TUBA1A JUND WDR76 SERPINE1 HSD17B4 SSC4D AKIP1 ZNF404 RHOBTB3
GSTM4 CYB5A MUSK TRIR TPGS2 TUBA1C TOP2A ADGRG1 LRRC37B APLP1 CRIP2 TMSB4X ASS1 ARL4C E2F1 CBX4 CIRBP ANXA10 MDK MAB21L4 FHL2 C1orf198 EEF1A1 TIAM2 IMPA2
MCM5 PLK2 ROGDI ACKR3 WNT11 KANK2 RAB11FIP4 CBX5 TUBB6 ANP32E GSN COL16A1 FEN1 CALM2 SCD CENPM DDIT4 MIMS2 ERG28 VAMP1 LAMA5 GABARAP CSDC2 CARHSP1 HNRNPDL
F2R DUT ZSCAN2 GNAS GTPBP3 RBM3 IER5 SPARC TUBA4A NDN S100A10 SYTL1 C11orf71 FXYD6-FXYD2 CAV1 AMPH MELK PPM1D RBL1 ELAVL1 IDH1 RPL34 UBL4A KRT80 RBM5
DEPP1 SERPINH1 XPO1 LMCD1 TNNI3 MAP1B KREMEN2 SAP130 PINK1 MCM7 RAB11FIP1 GAMT RMI2 TIA1 CEBPG KLHDC2 ARSI FAM219A CDC6 VMP1 TRRAP TP73 CREB3L1 KRT10 PARD6G
FOLR2 YWHAQ RIMS3 ZNF580 SUMO2 CDKN2C MTHFD2L PALLD TEF KHDRBS1 SKA2 LRRN1 NXN NNT ADGRD1 PARP2 KNOP1 AJUBA NFKBIA NAP1L1 SNX2 CNPY4 TMPO SAC3D1 NINJ1
ARHGEF40 FDXR RPL5 RAB7B PRKCA IDH2 BEST1 ARL6IP1 NANOS1 TNNT2 FAM111A PTGES3 APOBEC3B GKN1 CCDC80 TCP11L1 ALOX5 CCNG1 RPS4X FAM120B CSTB BTG2 SALL2 ARL3 PGRMC1
RGS9BP RBL2 TCEAL2 ZDHHC2 HNRNPD ABCD3 IGSF9 PSAT1 XPC SNAPC1 SVIP ZRANB1 TMEM14A AKR7A2 RPL11 NREP BMP5 PTMA ARFGAP3 ZXDB FKBP9 FBXO9 HRCT1 TFDP1 RUSC1
ATPAF1 AKR1B1 GPC2 NME3 CDK4 PLCE1 FANCF GLS2 PAPOLA TGFB2 PDIA6 DHX40 SEPTIN2 MN1 ZNF766 IQCC ATP5PF DYSF TMEM106C TMEM218 HINT1 TMEM200C PIK3R3 EIF2AK2 NBEAL1
FOXO6 SF3B6 THRB SRSF2 TAF9 TNFSF9 KLHL13 OLA1 MAPK14 CTR9 UBA2 LMBR1 DERA MOV10 CYTL1 RPRD2 EEF1A2 CRELD2 TEDC2 RPS20 HPS4 NACA DAND5 ARID1A BIRC7
POLR1A RBM23 AMIGO2 LRIG1 RNF141 SYT12 CLSPN ARMC1 DIS3L APLP2 PPP1CC LONP1 ZDHHC4 CDC45 POLA2 UNG HOXC11 E2F2 TRO NADK2 ANP32B TENM3 EPDR1 PEX2 NDUFB1
FN3KRP SERTAD4 KIAA1671 ARHGAP11A CDC42EP3
